Set: CPC014 PC3 6H-BRD-K69852452-10.0
Species: Homo sapiens
Database: Enrichr library LINCS L1000 Chem Pert
Set type: genes differentially expressed after treatment with a drug or compound
Resource: https://clue.io/

Up-regulated or higher (134):
CCR9, RENBP, CFH, VIPAS39, GYG2, PLS1, FNBP1, DDX31, MAP7D1, RAB3GAP1, CDHR1, NOTCH1, MAP3K3, ERLIN1, COL1A1, KDM4A, PHGDH, KCND3, LDB3, ATP5F1D, RFPL2, PTK2B, IL17RC, PPCDC, NOX4,
CCDC144A, ATP6V1E1, RPL18, OR3A3, AASS, DCAF11, HSP90B1, NPEPL1, C5, BSPRY, RPA1, RREB1, ENPP1, DDX28, PLPBP, BAZ2A, CDC14B, CALU, BMP8A, NREP, DYNC1LI2, DPF2, NQO2, ALDOB, NTRK2,
ADH5, PRY, FAM234B, TRIM44, MELK, APOE, BAX, CDK17, EDA, PKLR, AKAP8L, ADRA1A, MIS18A, LAP3, WASHC3, PLXNB2, KERA, OAT, TRAPPC3, LOX, JUN, RRAGA, ZBTB3, CALM3, CASP6,
BAP1, INF2, ESR1, LIMCH1, APOO, ABHD2, PRDM2, TMEM230, BCL2, MEAK7, HAVCR1, PIP4K2C, KIF5C, PTMA, SIGLEC8, DNAH9, NR0B1, ZNF586, CCL25, ACSF2, RGS5, PLXNA1, RFX1, WNT7A, NR0B2,
BNC2, HNF4G, NOP14-AS1, PPP1R14B, TG, HLA-DRA, ZNF443, EDEM3, APMAP, ERG, NCR3, EDA2R, CEP72, CAPN10, POLD4, KAZN, PGAM1, OR10J1, MPIG6B, PNLIPRP2, NEMP1, GPR107, HNRNPA3, DBH, PAGR1,
HTR5A, DTNA, DICER1, ASB4, MYCBP, RGS9, DMD, KDM4B, IL16

Down-regulated or lower (83):
- DOT1L (DOT1 like histone lysine methyltransferase)
- EGFR (epidermal growth factor receptor)
- EVA1B (eva-1 homolog B)
- CAPNS1 (calpain small subunit 1)
- ADGRB3 (adhesion G protein-coupled receptor B3)
- CAPRIN1 (cell cycle associated protein 1)
- LRP10 (LDL receptor related protein 10)
- HROB (homologous recombination factor with OB-fold)
- HBS1L (HBS1 like translational GTPase)
- ATP9A (ATPase phospholipid transporting 9A)
- NUP133 (nucleoporin 133)
- CCDC33 (coiled-coil domain containing 33)
- GSTZ1 (glutathione S-transferase zeta 1)
- KDSR (3-ketodihydrosphingosine reductase)
- CHKA (choline kinase alpha)
- COPB2 (coat protein complex I subunit beta 2)
- ASIC3 (acid sensing ion channel subunit 3)
- TENT4A (terminal nucleotidyltransferase 4A)
- PCM1 (pericentriolar material 1)
- ADAM22 (ADAM metallopeptidase domain 22)
- ASB1 (ankyrin repeat and SOCS box containing 1)
- PPIG (peptidylprolyl isomerase G)
- CDKL5 (cyclin dependent kinase like 5)
- EYA2 (EYA transcriptional coactivator and phosphatase 2)
- DDX3X (DEAD-box helicase 3 X-linked)
- ZSCAN16 (zinc finger and SCAN domain containing 16)
- BLOC1S1 (biogenesis of lysosomal organelles complex 1 subunit 1)
- HLA-DMA (major histocompatibility complex, class II, DM alpha)
- FH (fumarate hydratase)
- CLDN18 (claudin 18)
- ATP6V0A2 (ATPase H+ transporting V0 subunit a2)
- ERG28 (ergosterol biosynthesis 28 homolog)
- JMJD6 (jumonji domain containing 6, arginine demethylase and lysine hydroxylase)
- NR1H2 (nuclear receptor subfamily 1 group H member 2)
- BIN1 (bridging integrator 1)
- BLNK (B cell linker)
- PSME2 (proteasome activator subunit 2)
- EID1 (EP300 interacting inhibitor of differentiation 1)
- HNRNPH2 (heterogeneous nuclear ribonucleoprotein H2)
- ASMT (acetylserotonin O-methyltransferase)
- RECK (reversion inducing cysteine rich protein with kazal motifs)
- FXR2 (FMR1 autosomal homolog 2)
- ELK4 (ETS transcription factor ELK4)
- ADGRE5 (adhesion G protein-coupled receptor E5)
- CASP10 (caspase 10)
- DAXX (death domain associated protein)
- CARMIL1 (capping protein regulator and myosin 1 linker 1)
- RAE1 (ribonucleic acid export 1)
- MAPKAPK2 (MAPK activated protein kinase 2)
- CCDC40 (coiled-coil domain 40 molecular ruler complex subunit)
- ZYX (zyxin)
- BHLHE40 (basic helix-loop-helix family member e40)
- CHD3 (chromodomain helicase DNA binding protein 3)
- CNTNAP1 (contactin associated protein 1)
- GFPT1 (glutamine--fructose-6-phosphate transaminase 1)
- CNOT6 (CCR4-NOT transcription complex subunit 6)
- CDKN2D (cyclin dependent kinase inhibitor 2D)
- STAT5B (signal transducer and activator of transcription 5B)
- ESRRG (estrogen related receptor gamma)
- DSP (desmoplakin)
- DHRS2 (dehydrogenase/reductase 2)
- LINC01565 (long independently transcribed non-coding RNA 1565)
- EFNA4 (ephrin A4)
- ZSCAN12 (zinc finger and SCAN domain containing 12)
- BABAM2 (BRISC and BRCA1 A complex member 2)
- SLITRK2 (SLIT and NTRK like family member 2)
- HK1 (hexokinase 1)
- PSMG1 (proteasome assembly chaperone 1)
- AKT1 (AKT serine/threonine kinase 1)
- CHIC2 (cysteine rich hydrophobic domain 2)
- ADM (adrenomedullin)
- GATA2 (GATA binding protein 2)
- NUS1P3 (NUS1 pseudogene 3)
- CD47 (CD47 molecule)
- FFAR2 (free fatty acid receptor 2)
- RPN1 (ribophorin I)
- AFM (afamin)
- HESX1 (HESX homeobox 1)
- FADS1 (fatty acid desaturase 1)
- OXCT1 (3-oxoacid CoA-transferase 1)
- DNMBP (dynamin binding protein)
- NOS3 (nitric oxide synthase 3)
- LSR (lipolysis stimulated lipoprotein receptor)
